Gene list: GSE202434,GSE202438 8 V 5 TALAZOPARIB HUMAN (part 2 of 2)
Species: Homo sapiens
Database: Enrichr library RummaGEO DrugPerturbations 2025
Study: GSE202434, GSE202438
Set type: genes differentially expressed after treatment with a drug or compound
Resource: https://rummageo.com/

Down-regulated or lower, continued:
ADAMTSL1, ADAT1, ADCY4, ADI1, ADIPOR1, ADIRF, ADRA1D, ADRB2, ADTRP, AFAP1L2, AFDN, AGR2, AGTPBP1, AHCYL2, AIF1L, AJUBA, AKIP1, AKR1B10, AKR1C1, AKR1C2, AKR1C3, ALCAM, ALDH1A3, ALDH3A1, ALDH3A2,
ALDH4A1, ALG5, ALOX15B, ALS2CL, AMACR, AMIGO2, AMOTL1, AMOTL2, AMTN, ANGPTL2, ANK1, ANKRD1, ANKRD29, ANKRD33B, ANKRD44, ANKRD49, ANO1, ANXA1, ANXA2, ANXA3, ANXA4, ANXA5, ANXA7, ANXA8L1, AOPEP,
AP1S2, AP1S3, AP3M2, APAF1, APCDD1, APLP2, APOBEC3B, APOBEC3C, APOBEC3F, APOBEC3G, APOL1, APOL2, APOL3, AQP3, ARAP3, ARF5, ARFGAP3, ARG2, ARGLU1, ARHGAP27, ARHGAP29, ARHGAP31, ARHGAP9, ARHGDIB, ARHGEF19,
ARHGEF4, ARHGEF7, ARID5B, ARK2C, ARL4D, ARL6IP1, ARL6IP5, ARL8A, ARMCX3, ARPC1A, ARPC1B, ARPC2, ARPC3, ARPC5, ASAH1, ASAP1, ASAP2, ASB9, ATG12, ATG16L1, ATG4A, ATL1, ATL3, ATOSB, ATOX1,
ATP1B1, ATP1B3, ATP5F1E, ATP5IF1, ATP5MG, ATP5MK, ATP5PO, ATP6AP2, ATP6V0E1, ATP6V1C1, ATP6V1D, ATP6V1E1, ATP6V1F, ATP6V1G1, ATP6V1H, ATP8A1, ATP8B1, ATP8B2, B2M, B3GNT7, B3GNT9, B4GALT4, BAALC, BAD, BAK1,
BBOF1, BBS12, BCAP29, BCAR3, BCKDHB, BCL10, BCL11B, BCL2L1, BCL2L13, BDH2, BDNF, BET1, BIN3, BIRC3, BLCAP, BLOC1S1, BLZF1, BMAL1, BMP2, BOLA2-SMG1P6, BORA, BPGM, BPIFC, BRK1, BST2,
BTBD10, BTBD6, BTN2A1, BZW1, C16orf86, C19orf33, C19orf38, C1GALT1C1, C1orf21, C4BPB, C4orf33, C5orf34, C6orf62, C8orf58, CA5B, CA8, CACNB4, CADM1, CALB1, CALCOCO1, CALCRL, CALHM5, CALM2, CAMK2D, CAP1,
CAPN1, CAPN13, CAPN2, CAPZA1, CAPZA2, CAPZB, CARD6, CARHSP1, CASP10, CASP7, CAV1, CAV2, CAVIN1, CAVIN2, CAVIN3, CBR3, CCDC15, CCDC25, CCDC69, CCDC90B, CCIN, CCN3, CCN4, CCND2, CCNE2,
CD180, CD47, CD55, CD58, CD59, CD63, CD68, CD70, CD82, CD9, CD99, CDA, CDC16, CDC42, CDC42SE2, CDC45, CDH11, CDH5, CDH6, CDK1, CDK17, CDK5RAP2, CDKL5, CDKN2A, CDKN2C,
CDPF1, CDYL2, CEACAM1, CELSR1, CEMIP, CENPI, CENPL, CENPN, CENPW, CEP295, CEP55, CES2, CFB, CFH, CFLAR, CH25H, CHEK2, CHMP4B, CHMP5, CHST3, CHSY3, CITED2, CKAP2L, CKB, CLCA2,
CLCF1, CLDN1, CLDN11, CLDN14, CLEC12B, CLEC1B, CLEC20A, CLIC4, CLK4, CLMB, CLMP, CLTB, CLU, CMAS, CMKLR2, CMPK2, CNIH4, CNN2, CNPY2, CNPY3, CNTNAP3, COG3, COG6, COL17A1, COL22A1,
COL4A1, COL5A1, COL5A2, COLEC11, COMMD3, COMMD6, COPS5, COPS8, COPZ2, COQ10B, CORO1A, CORO2A, COX4I1, COX6C, COX7B, CPM, CPNE1, CPNE2, CPNE8, CPT1A, CPVL, CRACDL, CREB3L4, CREG2, CRIP2,
CROT, CSAG2, CSAG3, CSF2RA, CSNK1A1, CSRP1, CSRP2, CST2, CT83, CTBS, CTNNBIP1, CTSA, CTSB, CTSH, CTSL, CTSS, CTSV, CTTNBP2NL, CX3CL1, CXCL12, CXCR4, CYB5B, CYB5R3, CYB5R4, CYBRD1,
CYP1B1, CYP27C1, CYP2B6, CYP2S1, CYP4F11, CYRIB, CYSTM1, DAB2, DBNDD2, DCTN5, DCTN6, DDAH1, DDB2, DDTL, DDX60, DDX60L, DECR1, DENND2C, DENND3, DEPP1, DERL2, DGKA, DHDDS, DHH, DHRS3,
DHX34, DHX58, DIS3, DKK1, DKK3, DKK4, DLGAP3, DLX1, DNAH5, DNAI3, DNAJA1, DNAJB4, DNAJC1, DNAJC4, DNAJC8, DNAJC9, DNASE1L1, DNER, DNPEP, DOCK10, DOCK4, DOCK9, DOK4, DPH3, DPP4,
DRAM1, DRAM2, DRAP1, DRD2, DSC3, DSN1, DSPP, DTX3L, DUOX2, DUOXA1, DUOXA2, DUSP18, DUSP22, DUSP4, DYNC1I2, DYNLT2B, EBF3, ECE1, ECM1, ECSCR, EDEM2, EFEMP1, EFEMP2, EFHC1, EFNB1,
EFR3B, EGFL7, EHD3, EHF, EIF2S2, ELAPOR1, ELF2, ELF3, ELMO2, ELOC, EMC2, EMC3, EMC7, EML6, EMP1, ENDOD1, ENTREP2, EPB41L1, EPB41L4A, EPHA2, EPS8L2, ERAP1, ERAP2, ERC2, ERCC5,
ERG, ERGIC3, ESCO2, ESM1, ESYT2, ETFDH, ETS1, ETS2, EXOC1, EXOC6B, EXOSC10, EZR, F11R, FAAP24, FAM107B, FAM111A, FAM111B, FAM114A1, FAM120C, FAM149B1, FAM3C, FAM43A, FAM50A, FAM50B, FASN,
FAT2, FBH1, FBLN1, FBP1, FBXO5, FBXO7, FBXW7, FDPS, FEM1C, FERMT3, FGFBP1, FGFBP2, FGL2, FHDC1, FKBP15, FKBP1B, FKBP2, FLII, FLNB, FLRT2, FLRT3, FLVCR2, FMNL3, FMO4, FNDC4,
FOXA2, FOXL1, FOXO1, FOXQ1, FRMD4B, FRMD5, FRMD6, FRMD8, FSCN1, FST, FSTL1, FTH1, FUCA1, FUNDC1, FXYD5, FZD1, FZD4, FZD6, GAB2, GABARAPL1, GALNS, GALNT1, GALNT10, GALNT5, GAS6,
GBA1, GBP1, GBP2, GBP4, GCLM, GCNT2, GDNF, GET1, GGH, GGPS1, GHITM, GIMAP1, GIMAP2, GIMAP4, GIMAP5, GIMAP6, GIMAP7, GIPR, GJA5, GJB4, GKN2, GLI3, GLMP, GLTP, GLUL,
GLYAT, GLYR1, GM2A, GMPR, GNA14, GNAQ, GNB1, GNB5, GNG11, GNG5, GNPTG, GOLGA7, GORAB, GPAT4, GPKOW, GPR153, GPR161, GPR176, GPR4, GPRC5A, GPRC5B, GPX8, GRB10, GREB1L, GRHL3,
GRIA1, GRID1, GRIP2, GRK5, GRPR, GSDMC, GSN, GSTO1, GSTT2B, GTF2H5, GTF3A, GTPBP2, GUCD1, GUCY1A1, GUK1, H1-2, H2AC6, H2BC11, H2BC12, H2BC4, H2BC5, H4C15, HABP4, HAND1, HAS3,
HBEGF, HCAR3, HCFC1R1, HDAC9, HEBP2, HECA, HERC3, HERC4, HERC5, HERC6, HES2, HEXA, HGSNAT, HHIP, HIKESHI, HINT1, HIVEP1, HJURP, HLA-A, HLA-B, HLA-C, HLA-E, HMGA2, HMGCL, HMGN2,
HOMER3, HOXA13, HOXB13, HOXC11, HPGD, HPSE, HRNR, HS3ST1, HSBP1, HSCB, HSD17B2, HSD17B4, HSDL2, HSPA12A, HSPA2, HTATIP2, HTR1F, HTR3E, HTRA1, HYCC2, ICAM2, ICMT, ID1, IDH3G, IER3,
IER5, IFI27L2, IFI35, IFI44, IFI44L, IFI6, IFIH1, IFIT1, IFIT2, IFIT3, IFIT5, IFNGR1, IFRD1, IFT25, IGF2, IGFBP2, IGFBP6, IGFL1, IKBIP, IKBKB, IKZF2, IL13RA2, IL18, IL18R1, IL1B,
ILK, ING4, INHBB, INPP1, INTS7, IQCJ-SCHIP1, IRAK2, IRF1, IRF6, IRF7, IRF9, ISCU, ITGA10, ITGA3, ITGA6, ITGB4, ITGBL1, ITM2B, ITM2C, ITPR2, ITPRIP, IVNS1ABP, JAG1, JAK2, JPH2,
JRKL, JUN, KAT2B, KATNAL1, KBTBD2, KCNH8, KCNJ2, KCNK1, KCNK2, KCNK6, KCNMA1, KCNN3, KCNN4, KCTD1, KCTD10, KCTD12, KDELR3, KDM7A, KIAA0040, KIAA1191, KIAA1671, KIF2C, KIF4A, KISS1, KITLG,
KLF3, KLF4, KLF5, KLF6, KLF7, KLHL22, KLHL9, KRABD4, KREMEN1, KRT1, KRT16, KRT19, KRT24, KRT27, KRT9, KYAT1, KYNU, LACTB2, LAMA4, LAMB3, LAMC2, LAMTOR2, LAPTM4A, LCA5, LDHB,
LDOC1, LEF1, LEPROT, LETM2, LGALS1, LGALS7B, LGI4, LGMN, LGR4, LGR6, LHFPL6, LIMA1, LIMK2, LIPH, LMCD1, LMO2, LMO4, LMO7, LNP1, LOXL4, LPAR1, LRATD1, LRFN5, LRIG3, LRRC28,
LRRC32, LRRC42, LRRC8A, LRRC8C, LRRC9, LTAP1, LTBP3, LUM, LUZP1, LY6D, LYPD2, LYST, LZIC, LZTS1, MAFF, MAGEA12, MAGED2, MAL2, MALL, MAN1A1, MANBA, MANBAL, MANSC1, MAOA, MAP1LC3A,
MAP3K6, MAP3K8, MAPRE1, MARCHF4, MASTL, MBOAT2, MCTS1, MCUB, MDGA1, MDK, MDM2, MECOM, MED10, MED18, MED31, MEDAG, MEF2A, MEF2C, MERTK, METAP1D, METAP2, MFAP2, MFAP3L, MFSD2A, MFSD6,
MGLL, MGP, MGST2, MGST3, MICAL2, MICOS10-NBL1, MID2, MIMS2, MINDY4, MISP, MKNK1, MMRN1, MMRN2, MN1, MOB3B, MOB3C, MPC2, MPP3, MPZ, MRPL13, MRPL20, MRPS10, MRPS16, MRPS18A, MRPS18C,
MSMB, MSN, MSRA, MSRB3, MST1R, MSX2, MT1M, MTAP, MTCH2, MTIF3, MTMR11, MTMR6, MTRF1, MTSS1, MVP, MX1, MX2, MXD1, MYBL1, MYCT1, MYEF2, MYEOV, MYL12A, MYL12B, MYL6,
MYL9, MYO10, MYO5C, MYOF, MZT1, NAB1, NAGA, NAGK, NANOS3, NAP1L5, NARS1, NAT8, NAV2, NBR1, NCAPG2, NCEH1, NCF2, NCF4, NCOA2, NCOA4, NCSTN, NDE1, NDFIP2, NDRG4, NDUFA1,
NDUFA12, NDUFA6, NDUFB1, NDUFB2, NDUFB3, NDUFB5, NDUFC2, NDUFS1, NECAP1, NECAP2, NECTIN1, NECTIN4, NEDD9, NEK7, NEMP2, NFATC2, NFKB2, NFKBIZ, NGEF, NGF, NHERF1, NHLH2, NHSL2, NINJ2, NIPAL3,
NIPSNAP3A, NKX6-2, NMNAT1, NMNAT2, NMRK1, NMU, NNT, NOG, NOVA2, NPY4R2, NR2C1, NR3C1, NSMCE2, NT5E, NTAN1, NTN4, NUAK1, NUCB2, NUDT19, NUDT6, NUPR1, NVL, OAS1, OAS2, OAS3,
OASL, OCIAD2, OPTN, ORAI3, OSBP2, OSBPL10, OSBPL3, OSBPL6, OSER1, OSGIN1, OSTF1, OSTN, OXTR, P2RY1, P2RY2, P3H3, P4HA3, PAFAH1B1, PAFAH2, PALLD, PALM, PAMR1, PARK7, PARM1, PARP12,
PARP14, PARP9, PARVA, PAX7, PBK, PCDH18, PCDH20, PCDHB11, PCDHB12, PCDHB7, PCDHGB7, PCDHGC3, PDCD6, PDCL, PDE4B, PDE6D, PDE7B, PDGFA, PDGFB, PDLIM1, PDRG1, PDZD11, PDZD2, PDZK1IP1, PECAM1,
PEDS1, PELI2, PERP, PEX10, PEX2, PFDN1, PFKFB2, PGM2L1, PGM3, PHACTR2, PHETA2, PHEX, PHF1, PHF11, PHF5A, PHGDH, PHLDA3, PHLDB2, PHYH, PI4K2A, PID1, PIGT, PIGU, PIK3CB, PIK3IP1,
PIK3R3, PIMREG, PIN4, PINK1, PIP4P2, PIR, PITPNM3, PITRM1, PJA1, PKIA, PKP1, PLA2R1, PLAAT2, PLAAT4, PLAC8, PLAGL1, PLAT, PLAU, PLBD1, PLCB1, PLCD3, PLCE1, PLCG2, PLEK2, PLEKHA1,
PLEKHA6, PLEKHA7, PLEKHF2, PLEKHG5, PLEKHH2, PLEKHM1, PLK2, PLPP3, PLPP5, PLPP6, PLRG1, PLS3, PLSCR3, PLXNA2, PMAIP1, PMEPA1, PMP22, PNKD, PNMA2, PODXL, POLD4, POLG2, POLR2M, POMGNT1, POMP,
PORCN, POU2AF2, PPARA, PPIC, PPL, PPM1F, PPP1R14C, PPP1R18, PPP1R8, PPP2CB, PPP2R2C, PPP2R5B, PPT2, PRDX5, PRKAG1, PRKCH, PRNP, PROCR, PROS1, PRPF38B, PRR15, PRSS23, PRXL2A, PSAT1, PSMB7,
PSMB9, PSMC2, PSMD1, PSMD10, PSMD5, PSORS1C1, PSTPIP2, PTGER4, PTGIS, PTGR1, PTHLH, PTK2, PTN, PTPN1, PTPN13, PTPRH, PTPRS, PTPRT, PTPRU, PTS, PTTG1IP, PXDC1, PXMP4, PYCARD, PYGB,
RAB11A, RAB14, RAB18, RAB31, RAB32, RAB37, RAB38, RAB5IF, RABGAP1L, RAD51AP1, RAI14, RALB, RAMAC, RANBP6, RAP2B, RAPGEF2, RAPGEF3, RAPGEF4, RASA4, RASSF10, RB1, RBFOX2, RBIS, RBM18, RBM3,
RBM34, RBM39, RBM44, RBM48, RBMS2, RBX1, RCSD1, RECQL, REEP3, REEP5, RER1, REXO2, RGS12, RGS2, RGS20, RHBDF1, RHOBTB2, RHOC, RHOJ, RHOU, RIGI, RIN2, RIOK3, RIPK1, RIPK2,
RIPK3, RIPK4, RIPOR2, RMDN1, RND3, RNF14, RNF152, RNF170, RNF182, RNF185, RNF19A, RNF19B, RNF25, RNF6, ROBO3, RPL11, RPL21, RPL26L1, RPL27A, RPS20, RPS3A, RPS6KA2, RPTN, RRAS, RSAD2,
RSPO2, RSU1, RTF2, RTL10, RTN2, RTP4, RWDD2A, S100A11, S100A2, S100A3, S100A4, S100A6, S100P, S1PR4, SAA2, SACK1D, SAMD4A, SAMD9, SAMD9L, SAMHD1, SANBR, SAP18, SAR1A, SAR1B, SARAF,
SASH1, SATB1, SBDS, SCARA3, SCGB1A1, SCGB1D1, SCML2, SCNN1A, SCOC, SDC1, SDC4, SDCBP, SDCCAG8, SDHB, SDHD, SDR42E1, SEC14L2, SEC22B, SEC24D, SEC61B, SELENOF, SELENOM, SEMA3C, SEMA5A, SEPTIN8,
SERAC1, SERINC1, SERINC2, SERINC3, SERPINB8, SERPINE2, SERTAD2, SESTD1, SETBP1, SFR1, SFT2D1, SH2D1A, SH2D4A, SH3BGRL, SH3BGRL2, SH3BGRL3, SH3D19, SH3GLB1, SH3PXD2A, SH3RF2, SH3TC2, SHARPIN, SHISA4, SIM1, SLAMF9,
SLC10A6, SLC12A6, SLC14A1, SLC15A3, SLC16A14, SLC16A5, SLC17A5, SLC1A4, SLC22A4, SLC25A29, SLC25A30, SLC2A1, SLC2A10, SLC2A8, SLC31A1, SLC31A2, SLC35A5, SLC35B4, SLC36A1, SLC37A2, SLC37A3, SLC38A1, SLC38A2, SLC38A4, SLC38A6,
SLC40A1, SLC43A2, SLC44A2, SLC44A5, SLC45A4, SLC47A1, SLC48A1, SLC6A11, SLCO1A2, SLCO1B1, SLCO3A1, SLFN5, SLK, SLTM, SLURP2, SMARCA1, SMARCAL1, SMCR8, SMIM14, SMIM19, SMIM29, SNAI2, SNAP23, SNAP29, SNAPC5,
SNN, SNX12, SNX21, SNX3, SNX7, SOD2, SORBS2, SORT1, SOX13, SOX21, SOX4, SOX5, SOX7, SP100, SP8, SPA17, SPACA9, SPAG7, SPATA18, SPCS2, SPINT2, SPOCK3, SPRYD3, SPRYD7, SQOR,
SRD5A1, SRGAP1, SRGAP2, SRPX2, SRR, SSR2, ST3GAL6, ST6GALNAC2, STAT1, STC1, STING1, STK10, STK17A, STK17B, STK32B, STK38L, STK4, STMN1, STN1, STPG1, STX12, STX5, STX6, STYK1, STYXL1,
SUCLA2, SULF2, SUSD6, SWAP70, SYCP2, SYN3, SYNE1, SYNJ2, SYNM, SYPL1, SYTL1, SYTL4, SZRD1, TAC3, TACSTD2, TAF12, TAF13, TALDO1, TANGO2, TANK, TAX1BP1, TAX1BP3, TBC1D2, TBC1D2B, TBC1D8,
TCEAL1, TCF19, TCN2, TDRD7, TEAD3, TEK, TENT5A, TES, TEX30, TFAP2A, TFAP2C, TFDP1, TFF2, TFPI2, TGFA, TGFBR3, TGIF1, TH, THBD, THSD1, TIMM17A, TIMM23, TIMM8B, TIMP2, TIMP3,
TINAGL1, TLE4, TLE5, TLR4, TM2D1, TM2D2, TM4SF1, TM4SF18, TM9SF2, TMBIM1, TMBIM4, TMC7, TMCC3, TMEM106C, TMEM126A, TMEM126B, TMEM14C, TMEM165, TMEM221, TMEM258, TMEM35A, TMEM40, TMEM50A, TMEM59, TMEM87A,
TMPRSS11A, TMPRSS11D, TMSB4X, TMTC2, TNFAIP1, TNFAIP8, TNFRSF11B, TNFRSF19, TNFRSF25, TNFSF10, TNMD, TNS4, TOB1, TOM1L2, TP53I3, TP53INP1, TP53RK, TP63, TPD52L1, TPM1, TPM3, TPPP3, TPRG1L, TPST2, TPT1,
TPTE, TRAM1, TRIM21, TRIM22, TRIM32, TRIM38, TRIM5, TRIM6-TRIM34, TRIM69, TRIM7, TRIOBP, TRIP4, TRNAU1AP, TRPM6, TRPV4, TSC22D1, TSKU, TSLIG1, TSPAN1, TSPAN13, TSPAN14, TSPAN15, TSPAN31, TSPAN5, TSPAN6,
TSPAN8, TSPAN9, TTC14, TTC28, TTC33, TTC39B, TTC9, TUBA4A, TUBE1, TUFT1, TULP3, TUSC1, TXN2, TXNRD1, TYMS, UBC, UBE2A, UBE2B, UBE2E3, UBE2F, UBE2H, UBE2T, UBE2W, UBTD1, UCHL3,
UFC1, UFD1, UGT1A10, UHRF2, ULBP2, UPP1, UQCC1, USF1, USP12, USP35, USP51, VAMP3, VAMP5, VAMP7, VAMP8, VANGL2, VBP1, VDAC3, VDR, VEGFC, VPS29, VPS37A, VSIG1, VSIG10, VSIR,
VTA1, WARS1, WASHC2C, WASHC3, WDFY1, WDR11, WDR47, WIPI1, WNT7A, WNT9A, XAF1, XDH, XKR9, YIPF5, YOD1, YPEL5, YWHAB, ZBED5, ZC3HAV1, ZCCHC17, ZDHHC16, ZDHHC3, ZEB1, ZFAND1, ZFAND5,
ZFP3, ZFYVE21, ZMAT2, ZMYM5, ZNF180, ZNF185, ZNF251, ZNF253, ZNF268, ZNF3, ZNF300, ZNF32, ZNF331, ZNF347, ZNF354A, ZNF367, ZNF436, ZNF438, ZNF449, ZNF486, ZNF488, ZNF502, ZNF518B, ZNF532, ZNF75D,
ZNF829, ZNF880, ZNFX1, ZNHIT1, ZRANB2, ZSCAN30, ZWINT
